28d PHE
Rattus norvegicus, Enrichr library TG GATES 2020

Set type: genes differentially expressed in rat or human cells and tissues after a compound
Resource: https://toxico.nibiohn.go.jp/english/

Genes (125):
Cish S100a8 Frmd4b Nr0b2 Ppp1r3b Idi1 C2h4orf33 Slco1a6 Riox1 Xiap Nfil3 Pter Ugt2a1 Pklr Sall1 Traf3ip2 Tbx3 Polg2 Zfp933 Spring1 Pspc1 Herpud1 Slc35a5 Aox1 Crot
Iglc1 Inhba Insig1 Crybg2 Klf13 Dusp1 Gck Zfp354a Crat Usp2 Pdlim2 Tsc22d1 Cpa3 Ddit4 Adgrv1 Aopep Irf1 Ugt2b1 Stard13 Osbpl11 Taf1b Insig2 Bambi Alg2 Cep170
LOC501038 Bcl2l11 Scd NAT8F6 Tiparp Btg2 Oaf App Edil3 Cebpb Hamp Zfp420 Ripk4 Ephx2 E2f2 Srd5a1 Cdc42ep4 Zfp212 Rnf125 Ip6k2 Gadd45g Tp53inp1 Hmgcr Plk2 Rgs4
Cidea Nedd9 Rasgef1b Vnn1 Nutf2 Slc16a6 Slc13a4 Trdmt1 Tnfaip2 Zfp90 Ier2 Tmem176a Klf3 Zfp518a Sowahc Osbpl3 Cited2 Prtg Tstd1 Slc16a13 Atg10 Slc38a2 Banp Slc25a25 Rin2
Tsku Proser2 Ca1 Ier3 Nampt Pde4b Tob2 Mybl1 Cib2 Tle1 H1f0 Lpin1 Pawr Tsc22d3 Cyp51 Gfra3 Nim1k Tbc1d9 Usp46 Sqle Dck Zfp189 Kdm7a Cdkn1a Mfsd2a
